Organism: Homo sapiens
Source: Harmonizome dataset Tahoe Therapeutics Tahoe 100M Perturbation Atlas
Set type: drug perturbation
Association: gene-drug perturbation associations by differential expression of gene following drug perturbation
Measurement: gene expression by RNA-seq

Increased expression (100):
- HSP90AA1 (heat shock protein 90 alpha family class A member 1)
- POTEF (POTE ankyrin domain family member F)
- HSP90AB1 (heat shock protein 90 alpha family class B member 1)
- ASPH (aspartate beta-hydroxylase)
- AHNAK (AHNAK nucleoprotein)
- ACTG1 (actin gamma 1)
- PABPC1 (poly(A) binding protein cytoplasmic 1)
- EEF2 (eukaryotic translation elongation factor 2)
- LDHA (lactate dehydrogenase A)
- HSPA8 (heat shock protein family A (Hsp70) member 8)
- NEDD4L (NEDD4 like E3 ubiquitin protein ligase)
- EIF4G2 (eukaryotic translation initiation factor 4 gamma 2)
- HSPD1 (heat shock protein family D (Hsp60) member 1)
- NPM1 (nucleophosmin 1)
- MSN (moesin)
- MCL1 (MCL1 apoptosis regulator, BCL2 family member)
- MARCHF4 (membrane associated ring-CH-type finger 4)
- ITGA6 (integrin subunit alpha 6)
- DDAH1 (dimethylarginine dimethylaminohydrolase 1)
- BNIP3 (BCL2 interacting protein 3)
- PCBP2 (poly(rC) binding protein 2)
- TMPRSS15 (transmembrane serine protease 15)
- IPO7 (importin 7)
- RPL3 (ribosomal protein L3)
- HIVEP2 (HIVEP zinc finger 2)
- TXNIP (thioredoxin interacting protein)
- APLP2 (amyloid beta precursor like protein 2)
- ALCAM (activated leukocyte cell adhesion molecule)
- EEF1A1 (eukaryotic translation elongation factor 1 alpha 1)
- DPYD (dihydropyrimidine dehydrogenase)
- ASAP1 (ArfGAP with SH3 domain, ankyrin repeat and PH domain 1)
- EIF4A1 (eukaryotic translation initiation factor 4A1)
- ZSWIM6 (zinc finger SWIM-type containing 6)
- INTS6 (integrator complex subunit 6)
- ADAM32 (ADAM metallopeptidase domain 32)
- HNRNPA1 (heterogeneous nuclear ribonucleoprotein A1)
- EIF4B (eukaryotic translation initiation factor 4B)
- ENO1 (enolase 1)
- FLNA (filamin A)
- MAP4K4 (mitogen-activated protein kinase kinase kinase kinase 4)
- ABL2 (ABL proto-oncogene 2, non-receptor tyrosine kinase)
- KPNA4 (karyopherin subunit alpha 4)
- PTPRD (protein tyrosine phosphatase receptor type D)
- PTPN14 (protein tyrosine phosphatase non-receptor type 14)
- USP34 (ubiquitin specific peptidase 34)
- AEBP2 (AE binding protein 2)
- CENPF (centromere protein F)
- TOP2A (DNA topoisomerase II alpha)
- YAP1 (Yes1 associated transcriptional regulator)
- TRIP12 (thyroid hormone receptor interactor 12)
- CALD1 (caldesmon 1)
- MKI67 (marker of proliferation Ki-67)
- EIF4G1 (eukaryotic translation initiation factor 4 gamma 1)
- MSRB3 (methionine sulfoxide reductase B3)
- DNAJC5 (DnaJ heat shock protein family (Hsp40) member C5)
- PHLDA1 (pleckstrin homology like domain family A member 1)
- SATB2 (SATB homeobox 2)
- TEAD1 (TEA domain transcription factor 1)
- DYNC1H1 (dynein cytoplasmic 1 heavy chain 1)
- RPL4 (ribosomal protein L4)
- NBEA (neurobeachin)
- TPM3 (tropomyosin 3)
- PRELID2 (PRELI domain containing 2)
- KCNMA1 (potassium calcium-activated channel subfamily M alpha 1)
- WNK1 (WNK lysine deficient protein kinase 1)
- LOC102724023 (glutamine amidotransferase class 1 domain containing 3B)
- KDM4C (lysine demethylase 4C)
- SON (SON DNA and RNA binding protein)
- SLC4A7 (solute carrier family 4 member 7)
- RFX3 (regulatory factor X3)
- MYH9 (myosin heavy chain 9)
- SIPA1L1 (signal induced proliferation associated 1 like 1)
- NFAT5 (nuclear factor of activated T cells 5)
- PITPNC1 (phosphatidylinositol transfer protein cytoplasmic 1)
- PRKDC (protein kinase, DNA-activated, catalytic subunit)
- SFPQ (splicing factor proline and glutamine rich)
- PPFIBP1 (PPFIB scaffold protein 1)
- LINGO2 (leucine rich repeat and Ig domain containing 2)
- TPI1 (triosephosphate isomerase 1)
- YBX1 (Y-box binding protein 1)
- DLG1 (discs large MAGUK scaffold protein 1)
- GLS2 (glutaminase 2)
- HNRNPA2B1 (heterogeneous nuclear ribonucleoprotein A2/B1)
- PRKAR1A (protein kinase cAMP-dependent type I regulatory subunit alpha)
- CPNE1 (copine 1)
- UAP1 (UDP-N-acetylglucosamine pyrophosphorylase 1)
- MYCBP2 (MYC binding protein 2)
- ZEB1 (zinc finger E-box binding homeobox 1)
- PFN1 (profilin 1)
- CRIM1 (cysteine rich transmembrane BMP regulator 1)
- ZNF638 (zinc finger protein 638)
- CORO1C (coronin 1C)
- DOCK5 (dedicator of cytokinesis 5)
- HMGA2 (high mobility group AT-hook 2)
- SRRM2 (serine/arginine repetitive matrix 2)
- ITGA3 (integrin subunit alpha 3)
- PPP3CA (protein phosphatase 3 catalytic subunit alpha)
- COL27A1 (collagen type XXVII alpha 1 chain)
- SCFD1 (sec1 family domain containing 1)
- ARHGEF12 (Rho guanine nucleotide exchange factor 12)

Decreased expression (100):
- LSAMP (limbic system associated membrane protein)
- AKAP12 (A-kinase anchoring protein 12)
- TPT1 (tumor protein, translationally-controlled 1)
- MMP12 (matrix metallopeptidase 12)
- VIM (vimentin)
- DTNA (dystrobrevin alpha)
- GAPDH (glyceraldehyde-3-phosphate dehydrogenase)
- EXT1 (exostosin glycosyltransferase 1)
- RPS6 (ribosomal protein S6)
- HSP90B1 (heat shock protein 90 beta family member 1)
- ELL2 (elongation factor for RNA polymerase II 2)
- RPL37A (ribosomal protein L37a)
- NDRG1 (N-myc downstream regulated 1)
- WSB1 (WD repeat and SOCS box containing 1)
- RPL35A (ribosomal protein L35a)
- RPLP1 (ribosomal protein lateral stalk subunit P1)
- ADAMTS6 (ADAM metallopeptidase with thrombospondin type 1 motif 6)
- C2CD2 (C2 calcium dependent domain containing 2)
- FTL (ferritin light chain)
- HSPA5 (heat shock protein family A (Hsp70) member 5)
- ANXA2 (annexin A2)
- PHACTR1 (phosphatase and actin regulator 1)
- RPL31 (ribosomal protein L31)
- RPS12 (ribosomal protein S12)
- FN1 (fibronectin 1)
- MT2A (metallothionein 2A)
- KDM3A (lysine demethylase 3A)
- RUNX1 (RUNX family transcription factor 1)
- RPS3 (ribosomal protein S3)
- CAVIN1 (caveolae associated protein 1)
- RPL12 (ribosomal protein L12)
- GPC6 (glypican 6)
- MAPKAP1 (MAPK associated protein 1)
- RPS8 (ribosomal protein S8)
- TMSB10 (thymosin beta 10)
- TRIO (trio Rho guanine nucleotide exchange factor)
- CXCL8 (C-X-C motif chemokine ligand 8)
- RPS27A (ribosomal protein S27a)
- CD109 (CD109 molecule)
- RPL38 (ribosomal protein L38)
- SLC8A1 (solute carrier family 8 member A1)
- CFAP251 (cilia and flagella associated protein 251)
- BTG1 (BTG anti-proliferation factor 1)
- RPL36 (ribosomal protein L36)
- DSCAM (DS cell adhesion molecule)
- ENKUR (enkurin, TRPC channel interacting protein)
- SPAG9 (sperm associated antigen 9)
- CDH13 (cadherin 13)
- KLF7 (KLF transcription factor 7)
- CSTB (cystatin B)
- RPL11 (ribosomal protein L11)
- RPS29 (ribosomal protein S29)
- CALM1 (calmodulin 1)
- PTMA (prothymosin alpha)
- RPS13 (ribosomal protein S13)
- RPS24 (ribosomal protein S24)
- RPS25 (ribosomal protein S25)
- PRKG1 (protein kinase cGMP-dependent 1)
- MAP4 (microtubule associated protein 4)
- RBM39 (RNA binding motif protein 39)
- NAMPT (nicotinamide phosphoribosyltransferase)
- GOLGA4 (golgin A4)
- RPL26 (ribosomal protein L26)
- PBX3 (PBX homeobox 3)
- ANTXR2 (ANTXR cell adhesion molecule 2)
- KCNQ5 (potassium voltage-gated channel subfamily Q member 5)
- WDR45B (WD repeat domain 45B)
- PGK1 (phosphoglycerate kinase 1)
- TXNRD1 (thioredoxin reductase 1)
- RPL23 (ribosomal protein L23)
- RPS27 (ribosomal protein S27)
- RAB1A (RAB1A, member RAS oncogene family)
- FGFR1 (fibroblast growth factor receptor 1)
- RPL13A (ribosomal protein L13a)
- CNOT2 (CCR4-NOT transcription complex subunit 2)
- RPL37 (ribosomal protein L37)
- RPS17 (ribosomal protein S17)
- GNAS (GNAS complex locus)
- VEZT (vezatin, adherens junctions transmembrane protein)
- IER3 (immediate early response 3)
- UBR5 (ubiquitin protein ligase E3 component n-recognin 5)
- RABGEF1 (RAB guanine nucleotide exchange factor 1)
- RPL34 (ribosomal protein L34)
- ESYT2 (extended synaptotagmin 2)
- NSD2 (nuclear receptor binding SET domain protein 2)
- PNISR (PNN interacting serine and arginine rich protein)
- APBB2 (amyloid beta precursor protein binding family B member 2)
- RPS19 (ribosomal protein S19)
- RPS20 (ribosomal protein S20)
- ARID4B (AT-rich interaction domain 4B)
- RPL19 (ribosomal protein L19)
- ERRFI1 (ERBB receptor feedback inhibitor 1)
- KPNB1 (karyopherin subunit beta 1)
- SCD (stearoyl-CoA desaturase)
- RPS16 (ribosomal protein S16)
- IGF2BP2 (insulin like growth factor 2 mRNA binding protein 2)
- RPL30 (ribosomal protein L30)
- BMPR2 (bone morphogenetic protein receptor type 2)
- NGLY1 (N-glycanase 1)
- HLA-E (major histocompatibility complex, class I, E)

Gene set: ETC-206_LOX-IMVI
ETC-206 perturbation in LOX-IMVI cell line (Tahoe Therapeutics)
